# CPD002 MCF7 6H-geldanamycin-10.0

Organism: Homo sapiens
Source: Enrichr library LINCS L1000 Chem Pert
Set type: genes differentially expressed after treatment with a drug or compound
Resource: https://clue.io/

Up-regulated or higher (48):
- ALMS1 (ALMS1 centrosome and basal body associated protein)
- AP3D1 (adaptor related protein complex 3 subunit delta 1)
- APOC4 (apolipoprotein C4)
- ASB4 (ankyrin repeat and SOCS box containing 4)
- ASGR2 (asialoglycoprotein receptor 2)
- ATP11B (ATPase phospholipid transporting 11B (putative))
- ATP8B2 (ATPase phospholipid transporting 8B2)
- BRCA2 (BRCA2 DNA repair associated)
- BUB1 (BUB1 mitotic checkpoint serine/threonine kinase)
- C5 (complement C5)
- CALM1 (calmodulin 1)
- CASP1 (caspase 1)
- CD84 (CD84 molecule)
- CENPS (centromere protein S)
- CHMP1B (charged multivesicular body protein 1B)
- DAG1 (dystroglycan 1)
- EIF3M (eukaryotic translation initiation factor 3 subunit M)
- EPB41L1 (erythrocyte membrane protein band 4.1 like 1)
- ERG (ETS transcription factor ERG)
- ESR1 (estrogen receptor 1)
- GABRB3 (gamma-aminobutyric acid type A receptor subunit beta3)
- GHRHR (growth hormone releasing hormone receptor)
- GRM4 (glutamate metabotropic receptor 4)
- HILPDA (hypoxia inducible lipid droplet associated)
- IGHM (immunoglobulin heavy constant mu)
- INF2 (inverted formin 2)
- INVS (inversin)
- KIF1B (kinesin family member 1B)
- KIRREL1 (kirre like nephrin family adhesion molecule 1)
- KRT4 (keratin 4)
- MAMLD1 (mastermind like domain containing 1)
- PIN1 (peptidylprolyl cis/trans isomerase, NIMA-interacting 1)
- PKLR (pyruvate kinase L/R)
- PKP3 (plakophilin 3)
- PLEKHJ1 (pleckstrin homology domain containing J1)
- PPIG (peptidylprolyl isomerase G)
- PPP2R5D (protein phosphatase 2 regulatory subunit B'delta)
- PRKAG2 (protein kinase AMP-activated non-catalytic subunit gamma 2)
- RETREG2 (reticulophagy regulator family member 2)
- RNH1 (ribonuclease/angiogenin inhibitor 1)
- STIMATE (STIM activating enhancer)
- THRA (thyroid hormone receptor alpha)
- TMEM267 (transmembrane protein 267)
- WDR26 (WD repeat domain 26)
- WIPI1 (WD repeat domain, phosphoinositide interacting 1)
- WNT7A (Wnt family member 7A)
- WSB2 (WD repeat and SOCS box containing 2)
- ZNF586 (zinc finger protein 586)

Down-regulated or lower (35):
- ALOX5AP (arachidonate 5-lipoxygenase activating protein)
- ARID5B (AT-rich interaction domain 5B)
- ASAP2 (ArfGAP with SH3 domain, ankyrin repeat and PH domain 2)
- ATP2B1 (ATPase plasma membrane Ca2+ transporting 1)
- CBLB (Cbl proto-oncogene B)
- COX7B (cytochrome c oxidase subunit 7B)
- DICER1 (dicer 1, ribonuclease III)
- DTNA (dystrobrevin alpha)
- EFCAB11 (EF-hand calcium binding domain 11)
- EIF1AX (eukaryotic translation initiation factor 1A X-linked)
- EPAS1 (endothelial PAS domain protein 1)
- FGA (fibrinogen alpha chain)
- GPR22 (G protein-coupled receptor 22)
- HAVCR1 (hepatitis A virus cellular receptor 1)
- HLA-DRA (major histocompatibility complex, class II, DR alpha)
- IPO13 (importin 13)
- ITIH4 (inter-alpha-trypsin inhibitor heavy chain 4)
- MTCL1 (microtubule crosslinking factor 1)
- NOS3 (nitric oxide synthase 3)
- NPAS2 (neuronal PAS domain protein 2)
- NRIP1 (nuclear receptor interacting protein 1)
- SMNDC1 (survival motor neuron domain containing 1)
- TAF6 (TATA-box binding protein associated factor 6)
- ZNF783 (zinc finger protein 783)
- ZNF787 (zinc finger protein 787)
- ZNF79 (zinc finger protein 79)
- ZNF821 (zinc finger protein 821)
- ZNF83 (zinc finger protein 83)
- ZNF862 (zinc finger protein 862)
- ZNHIT2 (zinc finger HIT-type containing 2)
- ZNHIT3 (zinc finger HIT-type containing 3)
- ZNHIT6 (zinc finger HIT-type containing 6)
- ZSCAN12 (zinc finger and SCAN domain containing 12)
- ZYX (zyxin)
- ZZEF1 (zinc finger ZZ-type and EF-hand domain containing 1)
